Demethylation Naïve Pluripotency Esc GSE77420 1
Mus musculus, Enrichr library RNAseq Automatic GEO Signatures Mouse

Study: GSE77420
Set type: genes differentially expressed between conditions of a GEO RNA-seq study

Up-regulated or higher (250):
Pcdh18, Adgrl2, Dapk1, Enpp3, Hand1, Dusp6, Mctp2, Meox1, Cep68, Gm5784, Slc7a7, Lpar4, Spred1, Phlda1, Mmp9, Rbpj-ps3, Slc20a1, Slc29a1, Cyria, Samd9l, Slc16a3, Slc39a14, Foxd3, Ehmt2, Usp28,
Tgtp1, Pou3f1, Icosl, Fzd7, Pdzd2, Ankrd34a, Ext1, Zyx, Ccdc136, Exoc3l, Zic5, Arhgef28, Cysltr1, Pax6, Itga3, Vwa1, Mecom, Magel2, Pnp, Ccn1, Bmp4, Nfkb1, Zfp141, Fjx1, Anpep,
Txlng, Pde9a, Slc38a2, Gadd45a, Wt1, 9330159F19Rik, Ap5b1, Nr0b1, Fgf1, Plaur, Tmcc3, Hopx, Ccdc137, Tiparp, Amigo2, Slc40a1, Hsd17b11, Utf1, Aire, Foxo1, Otx2, Ctnnal1, 2610021A01Rik, Bcl2l11, Lemd1,
Fbxw17, Glul, Dusp5, Spata13, Eed, Casz1, Ccdc87, Epha1, Ptch2, Lgr4, Insyn2a, Zbtb12, Rgs20, Nlrc4, Spn, Manba, Ccnd2, G3bp2, Zc3h12a, Lmo4, Elk3, Kcnh8, Enc1, Gpr83, Vegfc, E2f2,
Nrp2, Synpo2l, L1td1, Rab27a, Cdk17, Insyn2b, Liph, Ptger4, Galnt3, Slc39a10, Il17rd, Bnc2, Dido1, Eras, Gm8113, Zswim6, Zic3, Dppa4, Gm28635, Ctbp2, Pla2g10, Sned1, Slc6a15, Clmp, Itga1,
Ccdc194, Mycn, Mtcl3, Pou4f2, Ms4a14, Gbp4, Tor3a, Ppm1f, Rab30, Ccne1, Gm21411, Mkrn1, Slc7a3, Grm6, Trim36, Zfp532, Slc6a5, Spry2, Iffo2, Tnfsf11, Oxsr1, En1, Kdm2b, Rigi, Akr1b8,
Enox1, Rrn3, Kctd12b, Tcf15, Cdcp1, Rxrg, Mmp25, Zfp936, Etfbkmt, Bcar1, Spry4, Rassf3, Grhl2, Evx1, Dapp1, Tgm3, Phf21a, Arhgef5, Ptpn3, Cdh3, Kifc3, Ankrd33b, Myc, Niban2, Fam169a,
Khdrbs1, Igsf9, Kctd3, Mfap3l, Gid8, Zswim4, Nbeal2, Egr1, Adamts15, Msantd2, Lpar6, Usp27x, Tle4, E2f4, Maco1, Esam, Dtna, Inhbb, Dcbld1, D16Ertd472e, Pax8, Cited2, Ccdc3, Mab21l2, Slc35f5,
Skor1, Spred3, Zfp36l2, Fgf5, Epha2, Gm14058, Trib1, Dusp4, Zfp764l1, Kndc1, Hmces, Tfpi, Zfp423, Nherf1, St6gal2, Nt5e, Myo1c, Irgm1, F2r, Pcdh17, Zfp608, Gsx1, Naf1, Cass4, Etv1,
Chrna9, Parp14, Chchd2l2, Gfod1, Robo4, Tnfaip3, Pim2, Basp1, N4bp3, Junb, Rbpj, Id3, Cdk6, Cdh9, Id2, G2e3, Lats2, Pdk1, Dpy19l3, Pcdh1, Crybg3, Gm10171, Slc1a3, Bmp8a

Down-regulated or lower (250):
Susd5, Gaa, Nanog, Lrrc31, Ap3b2, Srd5a3, Dzip1, Uck2, Aldh3a2, Sp6, 6430548M08Rik, Fbxl2, Add1, Grin2c, Fbxw4, Hoxa1, Trim66, Btn1a1, Elf3, Chac1, Cdx1, Unc5cl, Dazap2, Ulk2, Gpr27,
Casp9, Lima1, Fam76a, Cyb5r2, Keap1, Bhlhe41, Spats2, Gpc1, Calhm5, Nupr1, Ostm1, Scube3, Lpl, Osm, Atf5, Jam2, Etfrf1, Prkar2b, Pecam1, Wdr91, Aloxe3, Arvcf, Macroh2a2, Tnfrsf19, Cfl2,
Col26a1, Plekhg6, Shf, St7, Hoxc13, Nkd1, Spsb1, Rnf43, Cd24a, Tmco4, Zfp655, Tsc22d3, Lamp2, Fbxo15, Slc41a3, Hmgb3, Insig1, Trib3, Dkkl1, Rrm2b, Arhgef10l, Baiap2l1, Irx2, Pigh, Tmem181a,
Nicn1, Vegfa, Dlx3, Dmrt1, Alpl, Mok, Ltbp3, Amacr, Tmem268, Plekhm2, Slc16a6, Cidea, Oaf, Tspan17, Tfap2c, Slc1a4, Kctd7, Sema6c, Cln6, Epb41l3, Tmem19, Arl8b, Zfp362, Rnf157, Cdkn1b,
Plp2, B3gnt5, Gpt2, H6pd, Rnf144b, Capn1, Abca3, Mdfic, Mcf2, Ror2, Hectd2, Cdkn1a, Ccbe1, Herpud1, Slc19a3, Hoxb13, Hexb, Efnb1, Tamalin, Rasal3, Abat, H1f0, Arl8a, Rab15, Plxdc1,
Hrk, Ppt1, E2f1, Slc35f6, Thra, Scnn1a, Clic4, Rad9a, Stard4, Rap1gap, Slc6a9, Sc5d, Tmbim1, B4galt5, Naga, Cwh43, Ncmap, Snap91, Cpeb1, Hes1, Aldh18a1, Hormad1, Arhgef19, Mblac2, Hmgcs1,
Rgma, Accsl, Elovl7, 2510009E07Rik, Letmd1, Fam81a, Rasgef1a, Zc3h6, Slc11a1, Cpt1a, Hs1bp3, Hvcn1, Tmc7, Prkar1b, Nrep, St6galnac3, Cdkn2c, Wscd2, Hdgfl3, Atf4, Catsperd, Pld3, Caskin1, Hexa, Klf11,
Mfsd12, Pde8a, Hspb8, Lactb2, Atl1, Ppp1r3c, Ptgr3, Camk2n1, Mt1, Plekhh3, Mocos, Msi1, Miso1, Gpr137b, Acp5, 5031439G07Rik, Slc16a9, Fech, Rffl, Prkag2, Ddit3, Klf10, Vldlr, Fzd10, Tmem181b-ps,
Scd2, Tnfrsf13c, Apobec2, Grm4, Capn5, Tef, Mfsd1, Gpr19, Mafa, Hmgcr, P4htm, Fam53b, Col9a2, Cd55, Atf3, Klf2, Pknox2, Epm2a, Rad51c, Scamp5, Id4, Acsl3, Tmem132c, Dnajc18, Rnf103,
Meltf, Prdm14, Dkk3, Adgre5, Whamm, Usp3, Slc1a5, Slc4a1, Dmrtb1, A4galt, Rhob, Sirpa, Lrpap1, Kank2, Msmo1, Slc41a2, Bmi1, Atp12a, Mobp, Alox12, Tm7sf3, Dhx32, Dlgap3, Zfp503, Plcl2
